LJP005 MCF10A 3H-neratinib-10
Homo sapiens, Enrichr library LINCS L1000 Chem Pert

Set type: genes differentially expressed after treatment with a drug or compound
Resource: https://clue.io/

Up-regulated or higher (51):
- CDH11 (cadherin 11)
- TFPI2 (tissue factor pathway inhibitor 2)
- CXCL5 (C-X-C motif chemokine ligand 5)
- QPRT (quinolinate phosphoribosyltransferase)
- EMP2 (epithelial membrane protein 2)
- ADA2 (adenosine deaminase 2)
- TNFAIP6 (TNF alpha induced protein 6)
- PTGDS (prostaglandin D2 synthase)
- PAPSS2 (3'-phosphoadenosine 5'-phosphosulfate synthase 2)
- MFAP3L (microfibril associated protein 3 like)
- GM2A (ganglioside GM2 activator)
- HSPB8 (heat shock protein family B (small) member 8)
- HMGCS1 (3-hydroxy-3-methylglutaryl-CoA synthase 1)
- TMT1A (thiol methyltransferase 1A)
- MFAP4 (microfibril associated protein 4)
- ADD3 (adducin 3)
- SYNE2 (spectrin repeat containing nuclear envelope protein 2)
- DAPK1 (death associated protein kinase 1)
- AKR1C2 (aldo-keto reductase family 1 member C2)
- PELI2 (pellino E3 ubiquitin protein ligase family member 2)
- STOM (stomatin)
- ID2 (inhibitor of DNA binding 2)
- CRISPLD2 (cysteine rich secretory protein LCCL domain containing 2)
- AKR1C1 (aldo-keto reductase family 1 member C1)
- GATA3 (GATA binding protein 3)
- AKR1C3 (aldo-keto reductase family 1 member C3)
- SOX4 (SRY-box transcription factor 4)
- DLK1 (delta like non-canonical Notch ligand 1)
- RBP1 (retinol binding protein 1)
- ASTN2 (astrotactin 2)
- PTGIS (prostaglandin I2 synthase)
- SCD (stearoyl-CoA desaturase)
- CYBA (cytochrome b-245 alpha chain)
- ID1 (inhibitor of DNA binding 1)
- GNG11 (G protein subunit gamma 11)
- DHCR24 (24-dehydrocholesterol reductase)
- NLGN4X (neuroligin 4 X-linked)
- SEL1L3 (SEL1L family member 3)
- CDH1 (cadherin 1)
- CBLB (Cbl proto-oncogene B)
- KLF2 (KLF transcription factor 2)
- VAV3 (vav guanine nucleotide exchange factor 3)
- PBX1 (PBX homeobox 1)
- GABARAPL1 (GABA type A receptor associated protein like 1)
- TSC22D3 (TSC22 domain family member 3)
- C1S (complement C1s)
- GLUL (glutamate-ammonia ligase)
- PHGDH (phosphoglycerate dehydrogenase)
- FBLN5 (fibulin 5)
- ABHD4 (abhydrolase domain containing 4, N-acyl phospholipase B)
- TRIM22 (tripartite motif containing 22)

Down-regulated or lower (61):
ADORA2B, ADRB2, AREG, ASPH, CA12, CCL20, CCND1, CDC25A, CEACAM6, CXCL8, DNAJA3, DUSP4, DUSP5, DUSP6, EPHA2, EREG, ETV5, FOSL1, FOXD1, GNA15, GPX2, HBEGF, HMGA2, HOXA10, HOXB2,
IER3, KCNN4, KCTD5, LAMC2, LEF1, LIF, MAFF, MYC, NET1, NT5E, PDGFA, PHLDA1, PHLDA2, PLAU, PLAUR, PLEK2, PMP22, POLR1C, RRM2, S100A8, SATB2, SERPINB2, SINHCAF, SOX9, SPINK2,
SPP1, SPRED2, SPRY2, SPRY4, SRSF6, STX1A, TMEM158, TNC, UTP14A, VDR, XIST
